imatinib homo sapiens gpl570 gds4177 chdir
Homo sapiens, Enrichr library Drug Perturbations from GEO 2014

Study: GDS4177
Set type: genes differentially expressed after treatment with a drug or compound
Resource: http://www.ncbi.nlm.nih.gov/geo/

Up-regulated or higher (190):
BNIP3, TOMM6, KAZN, AGPAT5, PFN1, SLC7A1, ITGA2B, SLC43A3, PDIA3, IMPDH2, SSR1, KPNB1, GARS1, JUND, NOL7, CALM1, ACTG1, GPI, NME1, YARS1, TMEM158, HNRNPAB, ELOC, TUBA1B, NOP58,
SYNCRIP, CYCS, HNRNPR, CA1, MAD2L1, PGK1, SNRPE, ACTN1, GTF3C6, IL1B, YWHAB, HSP90AA1, CYC1, HBG2, RUVBL2, SRSF1, TXNIP, MCM6, RAP1B, ZNF706, TIMP3, PRDX4, RPL36, SNRPD2, EIF4A3,
DLC1, NHP2, SRSF7, NOP56, TFDP1, MTHFD2, EGR1, CACYBP, TXN, EIF4EBP1, TUBB, EMP3, PTP4A2, AF147356, HSP90AB1, PPIF, SNRPB, ENO1, PDIA6, CCND3, ACTB, CXCL8, GLO1, C1QBP, GTF3A,
SLBP, SNRPG, CAP1, LRRC59, W26593, DUT, YWHAG, PRG2, SNRPD1, TIMP1, TCP1, STOM, GMNN, EIF5A, EIF3M, FXYD5, TAGLN2, RPL7L1, PTBP1, DTL, SLC2A3, PTGES3, GMPR, ID2, SERBP1,
UQCRFS1, CBX4, SAMSN1, YBX3, H2AZ1, PRKCB, SRSF2, PKM, MCM2, LOC100505937, S100A6, UHRF1, SLC39A8, VEGFA, LSM7, PGAM1, EIF4A1, TRA2B, CD24, SLIRP, HPGD, HSPD1, FEN1, NUCLEOLIN, DIAPH1,
ODC1, TPI1, CLEC11A, RAC2, RPF2, IGFBP4, CFL1, SH3BGRL3, RPS26, CCT8, UBA2, PRMT1, TUBA1C, ATP5PF, GNG5, BCLAF1, PSMA3, MRPL3, FCER1A, PTMA, ATP5MK, PLXNA1, LDHB, VDAC1, PAICS,
NOLC1, FABP5, IARS1, CTR9, NDUFA13, HSPE1, HHEX, CSE1L, FAM162A, TYMS, HSP90B1, SLC20A1, TPM3, HNRNPD, LAPTM4B, CCT2, DDX21, SRSF3, YBX1, AK2, RNASET2, POMP, BCAT1, PCNA, GPX1,
RRM2, TMSB4XP8, HSPA5, YWHAZ, EIF1, RANBP1, CLIC1, MIF, ALDOA, POLR2L, PPIB, S100A4, LAPTM5, COX5A, PSAT1

Down-regulated or lower (222):
216342_X_AT, 221798_X_AT, A2M, AB014766, AF100640, AF220415, AKR1C1, AKR1C2, AKR1C3, ANXA1, ANXA2, APEX1, APOC1, AQP1, ARL6IP1, ARL6IP5, ASH2L, ATP5MC2, B2M, BEX3, BG776483, BLVRA, BLVRB, BMI1, BNIP3L,
BRD8, BTF3, C4orf46, C6orf62, CAT, CCNDBP1, CCNG1, CCNG2, CCNI, CDYL, CLEC2B, CNRIP1, COMMD3, COX7C, CSDE1, CTSB, CYP1B1, DCAF6, DDX17, DENND10, EEF1D, EIF2A, EIF2AK1, EIF3A, EIF3F,
EIF3H, EIF3L, EIF4A2, EIF4B, EPB41L4A-AS1, ESD, F11R, FBXO7, FOLR1, FOXO3, FXR1, GAS5, GDI2, GNAS, GNG11, HBA2, HBB, HBE1, HDC, HERC2P9, HLA-A, HNRNPA1, HNRNPA3, HP1BP3, IGFBP5,
IRF2BP2, IRX1, ITGB1, KIT, LAMP1, LGALS1, LGALS3, LOC100093631, LOC100505875, LOC541471, LOC81691, LTA4H, LXN, MALAT1, MBD4, METAP2, MITF, MT-CO1, MT-CO2, MTSS1, MYB, MYL6, NAP1L1, NCOA4, NDUFB4,
NDUFB9, NEAT1, NONO, NOP53, NORAD, NPM1, NREP, NSMCE2, NUCKS1, NUSAP1, OAT, OAZ1, PAIP2, PAQR8, PCBP2, PDCD4, PFDN5, PHF6, PIP4K2A, PPP1CC, PRDX2, PRKAR2B, PRR11, PSMB4, PTPRO,
R92925, RAB13, RACK1, RAD23B, RANBP9, RAPGEF2, RASA1, RFX7, RHAG, RNF130, RNF139, RNF146, RPL10, RPL13, RPL13A, RPL13AP5, RPL14, RPL15, RPL17, RPL23, RPL29, RPL3, RPL31, RPL35A, RPL36A,
RPL37, RPL37A, RPL41, RPL5, RPL7A, RPL9, RPLP0, RPLP0P6, RPLP2, RPS14, RPS14P3, RPS15A, RPS16, RPS17, RPS2, RPS20, RPS21, RPS24, RPS27, RPS29, RPS3A, RPS4X, RPS6, RPS7, RPS8,
RPS9, RREB1, SAT1, SEC11A, SEPHS2, SERPINB1, SF3B1, SH3BGRL, SH3KBP1, SLC25A3, SLC25A37, SLC25A5, SLC40A1, SNHG1, SNHG32, SNHG5, SNHG6, SNHG8, SOSTDC1, SOX4, SRP14, ST13, TAL1, TATDN1, TFRC,
TKT, TMEM14B, TMEM14C, TMEM59, TMT1A, TOP2B, TP53INP1, TPSAB1, TPSB2, TRIB2, TUBA1A, TUBB2A, TUBB2B, TUBB3, UBE2E3, UQCRB, VIM, WAC, XIST, ZFAS1, ZFP36L2, ZMYND8
